Gene set: BE-18-EM88_0.1uM
Species: Homo sapiens
Database: Harmonizome dataset NIBR DRUG-seq U2OS MoA Box Gene Expression Profiles
Description: Dose=0.1uM, Nimesulide, Cyclooxygenase-2 Inhibitors targeting PTGS2, SC5D (Novartis, 4495)
Link: https://pubchem.ncbi.nlm.nih.gov/compound/4495
Set type: drug perturbation
Association: gene-drug perturbation associations by differential expression of gene following drug perturbation
Measurement: gene expression by RNA-seq

Increased expression (1):
RAB1A

Decreased expression (3):
RPL32 XAGE1A PLEKHA3
